Organism: Mus musculus
Source: BioGRID ORCS
Library: GECKO v2 (mouse) (CRISPRn, knockout, Cas9)
Format: Pool, phenotype screen
Genes scored: 19983
Analysis: Delta Z scores
Study: Hoshino A (2019), PMID 31618756

Hits (3196):
Atp5if1, Stx4a, Chmp6, Pten, Ei24, Def8, Nrip1, Dhx36, Atg12, Jrk, Zc3h12c, Itga5, Acsl1, Prok1, Krtap5-2, Aen, Tex13a, Tuba3b, Sprn, Dhx33, Hnrnpd, Pou2f1, Tbk1, Lrg1, Cwh43,
Dcp2, Acp1, Ntn3, Taf5l, Rab21, Denr, Vps18, Alms1, Sox4, Eml3, Stard7, Ap5b1, Vmn1r50, Nagk, Ermn, Rad23b, Kdm8, Trim75, Zfp185, Det1, Phldb2, Ces1g, Irs4, Bbs12, Megf8,
Mkks, Liph, Drc7, Vps25, Vmn2r85, Nsd1, Rps2, Fip1l1, Vmn2r102, Orm2, Large1, Scgb1b24, Atp2b1, Sprr2d, Ppp3ca, Klrb1f, Tax1bp1, Mettl3, Ankfy1, Cpt1c, Hk1, Or8h9, Arhgef16, Fshr, Lbh,
Zfp606, Ccnj, Utp11, Tob2, Mxd4, F830045P16Rik, Ccdc169, Trappc5, Nr2c2ap, Epha3, Tia1, Antkmt, Lgr4, 9430038I01Rik, Dedd, Mettl24, Tlnrd1, Lrrc51, Pcsk4, Cpne2, B4galnt1, Nr6a1, Stx17, Sdf2, Sel1l,
Nat3, Mbnl1, Or56b1b, Dnajb7, Insc, Zfp939, Htra3, Zfas1, Plaa, Bend6, Fam241b, Celf1, Ralgapa1, Spag16, Fetub, Gask1b, Smim20, Abcc1, Emc4, Iapp, Or8b1c, Lzts1, Aox3, Map3k8, Anp32b,
Cnga4, Sctr, Ung, Or6c66b, Dennd2c, Serpinb3b, Or5t16, Jph4, Rap1gds1, Sppl2c, Wnt8a, Aox4, Srgap1, Thoc6, Nudt16l1, H2-T22, Kif12, Apaf1, Cabp5, Dnd1, Tubgcp5, Rps15a, 9930111J21Rik2, Ppp1r3g, Sorcs3,
Pgk1, 1700003F12Rik, Tmem192, Lipa, Vps33a, Hbp1, Apip, Hint2, Nxpe2, Etl4, Tsc1, Spc24, Rassf1, Or1e29, Sema3c, Top2a, Ptpdc1, Adamts8, Nrep, Tpcn1, Klhdc4, Sik3, Tsg101, Trim33, Cnot6,
Zkscan7, Vps28, Or2v2, Atp11b, Nipal1, Scn3a, Ttc14, Samd4, Atg9a, Hgh1, Ctsw, Gjd3, Nudt12, Tmem185b, Gatm, Vps41, Tektl1, Slc43a3, Tgfb1, Or5k15, Tmc2, Tuba1a, Wfdc15a, Gpr153, Fut8,
Sgf29, Or2m13, Rab24, Tmem208, Fam91a1, 4921504E06Rik, Arhgef4, Pamr1, Gins2, 1700065D16Rik, Rheb, Cptp, Mcts2, Dph5, Ankrd49, Ofd1, Sec13, Ctsb, Gabbr2, Prkaca, Trim67, Parp3, Gnb4, Kbtbd7, Nhs,
Xxylt1, Exosc2, Fam90a1a, Dalrd3, Rnf121, Tmem235, Brix1, Cdc45, Usp17lc, Asb14, Fam184a, Necap1, Erbb2, Ube2l3, Grik1, Jsrp1, Rnaseh2c, Zfp566, Prg3, Abhd1, Susd5, Or6z1, Hp1bp3, Gm2a, Or2t44,
Smim19, Tex48, Tppp2, Slc22a28, Zfyve19, Kdm3b, Radx, Prelid1, Pold3, Kcnh8, Lyn, Dcbld1, Pcmtd1, Ptgs2, Polr3d, Timp2, Caap1, Ankrd7, Edem1, 4933430I17Rik, Pglyrp2, Nup35, Acyp2, Clec4f, Or52z14,
Gpc6, Cimap1c, Zfp354c, Gpr31b, Pla2g10, Dspp, Zranb1, Arap1, Trak1, Fam72a, Krtdap, Pdha2, Rgp1, Stap2, Or5a1, Dusp19, Trip13, Ank3, Cutc, Orc4, Lyset, Lonrf1, Aldh5a1, Rln3, Greb1,
Fdxacb1, Rpl17, Or8b56, Ubqln4, Cap1, Ier3ip1, Cnbd2, Prl6a1, Cep44, Mzt2, Fam25a, Pdzd7, Chst5, Mei4, Pcdha7, Astn2, Ptprj, Tespa1, Ciao2a, Gabra2, Ttc9b, Vmn2r22, Psmb8, P2rx2, Akap8l,
Or51e2, Rab11fip5, Prss53, Spmip11, Saxo5, Usp15, Clec4a3, Prrx1, Ism1, Id2, Surf6, Cfap69, Scrg1, Speer4c1, Magee2, Fbxw26, Lyrm7, Ifitm7, Skap2, Psma7, Or6a2, Eif5b, A630073D07Rik, Chrm4, Tmem81,
Mrfap1, C1d, Psat1, Cx3cl1, Vps11, Dusp11, Exosc9, Cetn3, Snrnp40, Dhrs3, Serpina1b, Zfp706, Tmem181a, Atad5, Cyp4a30b, Nanog, Efemp1, Speg, Crtc1, Cplx1, Nudcd3, Slc17a5, Bmp1, Zbtb46, Nuak2,
Eml1, Slc6a7, Kti12, Adgrg6, Marcks, Nkx2-6, Reep2, Atg3, Ccdc82, Spata31d1d, Ppp4r3c2, Zfp580, Tasor, Rack1, Snx17, Allc, Sema6c, Ntrk1, Or52n20, Gkn1, Depdc5, Trmo, Ube2a, S1pr2, Fhl3,
Macf1, Scg5, Slc25a38, Nrcam, Igsf9b, Zfp160, Klhl23, Rbp3, Cyp3a57, Or52d1, Mybphl, Cdsn, Mapkapk5, Sdf2l1, Riok2, Pex5, Etfdh, Pde6d, Lcn8, Eif4g2, Csf1r, Rab2b, 4921536K21Rik, Slc25a5, Gpr165,
Retnlg, Mfsd12, Lrrc17, Micos13, Fbxw7, Tbc1d5, Rtel1, Sox3, Plekhg1, Vcl, Ndc80, Mef2a, Stat1, Frmd4a, P4ha2, Neurod4, Bclaf1, Ncapd2, Tril, Prm1, Sox10, Gucy2c, Engase, Larp4, Gpbp1l1,
2510039O18Rik, Or52ad1, Or4f58, Tmem52, Enoph1, Adgrb1, Dap, Gorasp1, Zfp663, Cdk2, Srr, Timm10b, Lgals7, Or10d5, Vmn1r17, Hgs, A930018P22Rik, Ercc5, Or2w1, Rad51c, Sfrp5, Fndc3b, Zfp367, Hdgf, Or2aj4,
Zfp35, Ubn2, Ppp4r3a, Rnf183, Hmgb4, Magea13, Fbxw14, Zfp622, Lhcgr, Vnn3, Chuk, Tnfaip3, Kxd1, Actg1, Or4c1, Mylip, Zfp1006, Cldn4, Vmn2r115, Cfl1, Higd1b, Dusp1, Aqp3, Dsc1, Bdnf,
Krtcap2, Dpcd, Cyp2r1, Izumo4, Pjvk, Tomm5, Scrn2, Tlr2, Cdk1, Gpr101, Sass6, Vat1l, Hint3, Galnt6, Ercc6l2, Ptges3, Msra, Zfp729b, Arid2, Tut1, Pip5k1a, Gprc5b, Ttll3, Rnmt, Tmem44,
Ccdc63, Fkbpl, Pa2g4, Gcdh, Rbm24, Usp19, Dtx3l, Ing3, Fto, Lime1, Tescl, Ces4a, Plvap, Cmtm6, Ecm2, Smad9, H2bc1, Foxd1, Spock2, Tspan4, Kprp, Barx1, Dhx9, Rxrb, Phkg1,
Acp6, Mapre3, Pla2g15, Reg4, Abcb9, Cpe, Hnmt, H3f3a, Hcrtr1, Mrgpra4, Ms4a20, Psd, Msl3, Pyroxd2, Trim38, Cyp4f17, Trim6, Zfand2a, Omd, Pml, Fgfr2, Ipo9, Wfdc11, Epsti1, Tekt2,
Mroh8, Cmss1, Htr1d, Hsd3b3, Garin5a, Clec16a, Trp53rka, Or9q1, Tpd52, Fez1, Aoc3, Tatdn3, Rb1cc1, Psmb9, C4bp, Triqk, Rbpjl, Agk, Tk2, Drd3, Slc13a4, Drc4, Agt, Lrriq1, Scml4,
Zfp579, Rbm41, Col14a1, Or8h7, Cald1, Pggt1b, Glrx, Dmbt1, Dffa, Doc2b, Or5be3, Zfy1, Kcnk16, Nbr1, Klri2, Klk1b24, Ppp1r13l, Ttc9c, Add2, Or1e16, Mapk1ip1l, Bltp3b, Atp8a1, Fastkd1, Sh3pxd2b,
Ccdc15, Tmem129, Plekhf2, Usp30, Cysltr2, Iffo1, Gxylt1, Smchd1, Lmbrd2, Trmt6, Xrcc3, Or11g26, Arl4d, Larp7, Acads, Nrxn3, Snx1, Zfhx3, Susd3, Tead1, Vps45, Nme2, Gabra1, Gria1, Ubxn4,
Cdk2ap2, Anxa10, Tie1, Muc1, Spp1, Psma3, Or8k41, Or4f14d, Fbxo28, Hddc3, Polm, Tlr4, Abcc3, Cdh1, Atg14, Adra2c, Anxa5, Rif1, Slc48a1, Cib3, Slamf7, Pdgfra, Slc39a11, Gpr150, Ihh,
Vmn2r8, Mblac2, Or4d6, Dolk, Zfp609, Or8g2, C3, Brme1, Actr2, Atp6v0a4, Thoc7, Sdr16c6, Gpx1, Gabarapl1, Otud5, Lsm4, Hcrt, Fam13c, Intu, Cdc20b, Or56a3, Nob1, Defb50, Il6, Tagap,
Frrs1l, Aplf, Eno1, Tmem17, Amh, Txnrd3, Kif2b, Upp2, Tmem39b, Tmem176b, Elavl4, Amy2b, Adam21, Mc1r, Gpd1l, Fbp1, Or7g32, Hipk3, Nudt18, Iqgap3, Slc66a1, Kmt2e, Nedd4l, Hyi, Zswim6,
Sh3bgrl2, Plppr1, Map3k9, Gsdme, Zfp456, Afg2b, Ascl4, Rsad2, Rsl24d1, Palm3, Slc49a4, Ifi209, Itga2, Spi1, Slamf9, Npas2, Ghrh, Slc10a1, Crtap, Ubxn1, Sde2, Cyb5d2, Oga, Clmb, Vmn1r82,
Hpcal4, Or8s2, Epc2, Rcbtb2, Usp16, Med8, C5ar1, Lyve1, Polr1c, Cox7b2, Atp6v0b, Bloc1s1, Calhm1, Mtss2, Lama2, Ssxb10, Or10d4, Pdcd2, Zcwpw1, Rad1, Padi2, Or4p20, Meiob, Anln, Prl8a2,
Or9q2, Or2a57, Fkbp15, Scn2a, Cenpq, Or1j11, Ssbp3, Aldh3b2, Osbpl2, Ccdc6, Ptgr3, Ptpn23, Pam, Dsg3, Rab33a, Mtmr11, Nalcn, Gas2l2, Il1rn, Shisal2b, Podxl2, Wnt7b, Fscn3, Mbd3, Slc19a1,
Or8g36, Rabggta, Or52ae7, Gcfc2, 42253, Kctd7, Bhlhe22, Fgd2, St6galnac5, Usp14, Maff, Piga, Elf3, Cdkn1a, Lypd4, St6galnac1, Tiam2, Tas2r124, Or4g7, Syne1, Aldh3a1, Rpp25l, Prpf3, Rpl41, Cep55,
Plpp6, Or10ak12, Dnmt3a, Aqr, 1700003E16Rik, Insyn2b, Tmem114, Ncf4, Ly75, Fgfr4, Cfhr1, Rnf14, Cd55b, Fzd3, Tll2, Cnga3, Atrip, Cct6a, Ube2d3, Lce1g, Gmeb1, Trpm2, Emilin3, 9330159F19Rik, Ugt2b34,
Htr5b, Atp6ap2, C1ql3, Clpsl2, Or5w18, Crcp, Brd1, Ankrd17, Relt, Dmrta1, Snrpn, Ccdc62, Sirt2, Tmem82, Eri2, Idnk, Samd5, 1700012B09Rik, Gipc2, Rpl36, Colec10, Trpa1, Cog7, Wbp1l, Clcn4,
Tle1, Snx16, Eif5, Slc6a15, Or52e15, Cypt1, Klrc3, Zfp46, Colec11, Chdh, Chd8, Ogfod2, Zmpste24, Zfp142, Sp1, Pvr, Pop4, Gna11, Ddc, 2810459M11Rik, Aldh1l1, Sec11c, Rpl14, Emcn, Adtrp,
Nes, Gfra3, Hnrnpul2, Oplah, Apc, Stox1, Pigb, Npr2, Midn, Tssc4, Pdik1l, Rgs9bp, Rufy1, Scamp2, Dmpk, Slc35h1, Ppil1, Eprs1, Defb18, Vmn1r87, Rnpepl1, Copb1, Ppp1r14d, Flvcr1, Col17a1,
Btbd8, Cacng5, Ddx46, Bmi1, Iqcg, Wdr1, Or2q1, Angptl4, Enkd1, Hdac11, Mfsd6, Asah1, Or4c126, Pin1rt1, Zfp1008, Panx1, Ptpn22, Ms4a4d, Pabir3, Glt6d2, Cd109, Pik3c3, Pgap4, Olah, H2bc15,
Vmn1r35, Or4k44, Arhgap6, Bpifb2, Cfap65, Napa, Tmem161a, Gtf2ird2, Samd13, Bmp8b, Apol10b, Capns1, Snf8, Crabp2, Cyp24a1, Sp140, Abra, Pacrgl, Hsbp1, Tdrkh, Ascc1, Farp1, Foxa2, Cdk10, Hoxc6,
Rapgef5, Rims3, Cnot1, Pink1, Pcdh15, Cip2a, Vps16, Taf1, Vsx2, Oas1c, Scp2d1, Lratd1, Immp1l, Mybbp1a, Tmco2, A4galt, Selenos, Ceacam1, Aasdh, Cd200, Gja6, H3c10, Rptn, Med27, Snap23,
Klkb1, Chmp1a, Psg16, Entpd1, Or4a70, Pcnx4, Ogfod3, Lgi4, Ikzf5, Psapl1, Pmel, Rps9, Moxd2, Smim9, Ciao3, Clasp2, Dpy30, Ssxb5, Fcna, Nhp2, Plgrkt, Sema4g, Adamts6, Hdgfl3, Cstdc6,
Iqch, Haao, Prss30, Pwp2, Ubash3b, Tlx3, Gys1, Pus7, Atp5mc2, Ccdc38, Poglut3, Sil1, Pcnx1, Ctf1, Tmem145, Alkal2, Stau1, Klra1, Esf1, Emc9, Galr1, Vmn2r75, Slc9a9, Limd1, Adh4,
Cdc73, Med26, Clec3a, Nps, Sh3rf3, Hmgxb4, BC061237, Tex22, Myl6b, Tmem120a, Fbxw22, Trim10, Gart, Zbtb49, Rnf214, Mex3a, Carm1, Als2, Wdr59, Psmb11, Esp1, Zfp36l2, Erg28, Or6x1, Slco4a1,
Sacs, Actl11, Or10k2, Etv3, Cep290, Or1e23, Vmn2r108, Or51f1, Bms1, Phb2, Usp22, Bnip5, Foxs1, Fktn, Mterf1a, Otud7a, Or2j3, Apeh, Creld2, Saxo1, Npc2, Or4c103, Il1rl1, Tecpr1, Mob4,
Chd2, Cmtr1, Bst1, Lce1h, Spata9, Pmm2, Snx31, Siglec1, Utrn, Tns4, Fbxl16, Bivm, Sack1f, Mtnr1a, Fbxo43, Or5j1, C2cd4c, Hspa1l, Glyr1, Or8k39, Aspscr1, Vmn1r169, Pcdhb11, Phip, Vip,
Mlf1, Fam227a, Rcor3, Hes5, Ptgdr, Nlrp4g, Gzf1, Fastkd2, Hpcal1, Atp6v1c2, Ube2q2l, Prlr, Ankrd26, Myh15, Dtd1, Fgf17, Crkl, Duox2, Rbm47, Or51af1, Gpr35, Trim56, Dock1, Defb37, Sart1,
Mapkapk3, Cadm1, B4galt4, Tatdn2, Chrnb4, Pcp4, Il9, Pogk, Gpr171, Myo1h, Prps1, Gtf2ird1, Adamtsl3, Slco1a1, Mllt1, Sidt1, Zhx2, Gins3, Dnaaf8, Or2w6, Erfe, Vmn1r158, C330018D20Rik, Cst7, Slc25a42,
Bckdhb, Psma2, Tmprss11b, Zscan20, Ccdc68, Vil1, Fbxo25, Hmg20a, Ash2l, Cyb5r2, Zdhhc2, Krt75, Esrrb, Chaf1a, Bcap29, Rrm2, Zfp335, Pxylp1, Rabgap1l, Fpr-rs3, F2rl3, Accs, Rps21, Or6c209, Insl5,
Igfbp6, Or8g22, Ldhb, Ifi27, Zfp772, Slfn9, Bloc1s6, Vmn2r46, Or1f12, Dppa5a, Ift25, Six6, Gpr15lg, Fau, Vmn1r5, Ccnb1ip1, Tmed4, Tbc1d16, Jak3, Zfp366, Dapk1, Or7d10, Slc1a6, Lamb3, Prickle2,
Zfp628, Lif, Gmnn, Hoxb6, Reck, Ptpn2, Esp24, Fancb, Cradd, Sult4a1, Epha6, Rskr, Or5p66, Nfic, Ttc33, Spns3, Banf2, Gpr107, Adgra3, Slc10a2, Fbxo46, Cpne1, Smc4, Htra2, Zfand3,
Relb, Serpinb9e, Alyref, Suox, Sim1, Zfp951, B4galt3, Pik3r2, Polr1d, Vapb, Ctdsp2, C9orf72, Bltp3a, Dip2a, Tedc1, Kmt5c, Or52d3, Vmn1r215, Arfrp1, Mcpt4, 4930590J08Rik, Fbrsl1, Or1n2, Gal3st1, Kcnj2,
Kcnip4, Klhl25, Bicd2, Prex2, Ubap2, Efemp2, Tas2r119, Pcnx2, Cep78, Or4p7, Duoxa2, Vav1, Mark4, Bhmt, Or6c35, Pbrm1, Kctd3, Tmem14a, Hibadh, Smim15, H2bc21, Vwde, Scaf11, Or4a71, Mrgpra2b,
Mroh6, Sh3gl2, Wfdc18, Mapk8ip3, Cnga1, Lactb2, Tnfrsf22, Zcchc8, Csnk1g1, Myo18b, Or5m3, Ctxn2, Fbxw5, Bcl11b, Pld4, Aim2, Itgb8, Mcub, Acap3, Tpbpa, Agbl4, Garin3, Zbp1, Or5ac21, Itga8,
Fam120c, Rita1, Slc30a4, Zmym2, Klra22, Klra15, Sycp1, Ctla4, Rac2, Cabp2, Cyp4a31, Sez6l2, Cecr2, Apln, Tent5c, Cfap276, Vmn1r232, 9230112D13Rik, Tmem26, Hdc, Txndc8, Aqp4, Spaca1, M6pr, Mia2,
Prrt4, Strip2, Abca1, Cnga2, Dennd3, Plod2, Or51b4, Otub2, Bend5, Slamf1, Mrpl11, Pprc1, Syap1, Fech, Ppp2r5b, Asb5, Tmem43, Nbeal2, Syt6, Ccdc180, Oasl2, Tgm3, Sprr2a2, Sprr2a1, Ccs,
Tm4sf5, Zfp385c, B4galt2, Or8b3, Syne2, Or5p4, Ubtd2, Yme1l1, Tox2, Vmn2r35, Lyz2, Scmh1, Macrod2, Baz1a, Igfl3, Yipf1, Cybrd1, Cops5, Bhlhe40, Klhl20, Casq1, Itpa, Arl3, Krt12, Lgals3,
Magi2, Gsg1, Myc, Rgsl1, Evpl, Narf, Gpr82, Dnaja2, Fam171a1, Aida, Epn1, Iqcf3, Lix1, Spmip8, Zfp352, Cib4, Cop1, Rbms2, Rab26, Ceacam5, Plekhh3, Ednra, Zfp462, Krabd3, Olfr908,
Tnni3k, Zfp825, Padi1, Drd5, Zfp647, Dkk1, Acad8, Vmn1r37, Zfyve27, Teddm2, Ssbp4, Sp6, Slc22a19, Prkn, Magea3, 3110009E18Rik, Aoc1l3, Or52k2, Cryaa, Nbeal1, Habp4, Fancm, Cks2, Serpina1f, LTO1,
Rhog, Moap1, Ndufa1, Spata18, Vmn1r212, Vit, Spns2, Vax1, Eif3k, C2cd5, Unc5a, C2cd4d, Dgki, Dydc2, Hnrnpu, Sec14l4, Nphp1, Fgl1, Zc3h15, Zfp61, P3h4, Tdrd7, Mug1, Gata6, Hoxb1,
Fimp1, Arpp19, Trim21, Hephl1, Gmeb2, Herc4, Nanp, Ppm1n, Ufsp2, Ube2q1, Ccl21b, Rp1l1, Or2d3b, Snx11, Pappa2, Dse, Tysnd1, Saa4, Cypt15-ps, Dok7, Saxo4, Galnt3, C4a, 4930453N24Rik, Ccnl2,
Ucma, Trappc6a, Golim4, Or5aq6, Dmrt1, Akr1b8, Afg3l1, Qpct, Nipal2, H2-M10.6, Zfp930, Myom2, Arhgap44, Ddx3x, Fbxw17, Dppa4, Gzmm, Slc4a7, Tssk3, H2ac1, Cyp2d9, Rasl10b, Opn4, 4933421I07Rik, Or3a10,
Tekt1, Idh3b, Klri1, Cxcr6, Mcm2, Mbtd1, Btnl6, Mageb16, Lipe, Nol4, Tbc1d22b, Rgs8, Tmem229a, Arrdc1, AB124611, Casp3, Tnfrsf11b, Lrriq3, Trappc1, Phyhip, Bche, Foxi1, Or2f1b, Trp53i11, Vmn2r65,
Lef1, Kcnn3, Sirpb1b, Ifit1, Oat, Ripk4, Or5aq1b, Dagla, Or5an1c, Glrb, Rdh1, Or1e25, Pbx3, Cfap70, Ruvbl1, Marveld1, Zfp869, Dclre1c, Gnptg, Cul1, Shroom2, Vmn2r48, Vmn2r41, Zfp941, Zfp85,
Or5t17, Mtx2, Zfp959, Stt3b, Irak3, Or10ac1, Inpp5a, Zfp324, Or5t7, Csf3r, Krtap4-13, Prss40, Slc41a1, Gpbp1, Gbp11, Ythdf2, Pcdhb7, Ero1b, Rad21l, Nkain1, Kcnd2, Mrpl37, Tsen2, Kcnab2, Or6c5,
Or1aa2, Rbbp6, Armcx4, Tmem51, Tspear, Ehhadh, Zar1l, Nr5a2, H1f5, Rnd2, Clba1, Stard10, Krtap2-4, Pirb, Ist1, Cfap100, Ninj2, Zranb3, Cyp2c70, Dusp12, Ccnyl1, Or10a3n, Msr1, Rpl5, Socs1,
Or7e165, Dhh, Krcc1, Id3, Prrg4, Vmn1r122, Snupn, St8sia5, Pcnt, Phrf1, Zfp599, Brca2, Pola1, Robo2, Tcirg1, Skic3, Mmp2, Nacc1, Shisa6, Atp6v1g2, Mtmr9, Tlx2, Ano6, Spatc1l, Drc12,
Gar1, 2510002D24Rik, Olfm2, D930020B18Rik, Gabrg2, Naa30, Rxfp4, Or10x1, Serpinb1b, Atp1b2, Tmem116, 4933416I08Rik, Cobl, Hspa1b, Smg8, Kctd10, Foxo4, Tmtc1, Syndig1, Lrrfip1, F10, Pcbd1, Zfp696, Prss59, Camsap1,
Pcsk1, Stx1a, D6Ertd527e, Or5p64, Eef1g, Zdhhc11, Ptgs1, Apobec4, Ooep, Or52n2, Smad5, Gpc3, Cdc37l1, Bcs1l, Acta1, Phf20l1, Vmn1r6, Fchsd2, Or52m2, Mpv17l, Dhx38, Mapre1, Ctsd, Klrb1, Or5k1b,
Fcho1, Nxn, Nhlrc3, Ece2, Map1s, Eloc, Tlcd2, Eln, Meig1, Rtp4, Tnfrsf11a, Mid1ip1, Cldn2, Edf1, Vmn1r33, Cenpw, Rabl6, Calcr, Cox8c, Prb1b, Grhpr, 1700129C05Rik, Ccdc12, Or8c17, Cd4,
Kctd4, Ntsr1, Atp8b4, Cracd, Ddx31, Adipor2, Kcnk5, Snap91, H4c4, Scaf1, Epb41l3, Dnmt1, Nap1l5, Ebag9, Vps29, Tapt1, Degs1, Nlrp14, Sucla2, Or6c210, Psma4, Pex6, Ackr1, Vmn1r234, Vrk1,
Gria2, Sytl2, Baz1b, Tgm7, Pglyrp4, Tmem179, Hsf2bp, Ankrd22, Islr2, Atp5pf, Ccdc57, C1ql4, Kir3dl1, Zfyve28, Tex26, Rps6ka2, Kifc2, Lrrcc1, Cd300ld, Tdpoz5, Pira7, Pira4, Pira11, Pira1, Ecsit,
Lmod1, Psg17, Wdr90, Smarcb1, Tmem147, Atp6v0a1, Dlg4, Bex4, Nppc, Smcp, Fbrs, Pex3, Nmu, Diaph2, Ccno, Mroh7, Dhrs7, Ccdc191, Zfp319, Or5an6, Artn, Slco2b1, Ifna9, Or4c123, Fxyd5,
Il1r2, Il2rg, Keap1, Med30, Sipa1l3, Mrgbp, Pnmt, Khdc4, Siglecf, Entpd7, Wdr75, Klf9, Slc46a3, Spred2, Tmem238, Or1a1, Srsf12, Ccdc42, Tfam, Pot1a, Prkch, Myo6, Nemp1, Or13a1, Apbb1,
Slc6a8, Rasgrp1, Cdh7, Stk17b, Glp1r, Fbxl5, Polr1b, Cxcl11, Or13a17, Rnf148, Ifi35, Carmil2, Fbxl13, Hmga2, Nipa2, Tgs1, Ikzf1, Fam163b, Il2ra, Atp13a5, Kctd15, Acsm2, Fam186a, Or10x4, Stmnd1,
Prpf6, Iqgap2, Folh1, Zmat3, Tshz2, Knl1, Ctsa, Edrf1, Fam161b, Sipa1, Nhlrc4, Cfap97d1, Vmn2r61, Maml1, Rpl27a, Med13, Pcf11, Pwp1, Trim44, Ap5z1, Azin2, Pgp, Vmn1r200, Nrros, Ubxn7,
Anks3, Uqcc1, Srpx, Kin, Coch, Xlr4c, Xlr4a, Togaram1, Mycbp2, Syt12, Retreg1, Phpt1, Zfp217, Apoc2, Or4k37, Snrpe, 4921517D22Rik, Qki, Kiz, Ankrd2, Cntnap3, Xrcc1, Or5ap2, Plk4, Fabp12,
Ppip5k2, Csdc2, Prdm16, Frmd7, Sub1, Dusp23, Hoxc11, Rnf10, Mff, Hikeshi, Clmn, Nip7, Rab40c, Tatdn1, Ddi1, Art1, Myo10, Hes1, Krtap13-20, Tafa2, Papolb, Ccdc7a, Mettl17, Rab39b, Wfdc3,
AY074887, Camta2, Cnih4, Vmn1r43, Ifrd1, Dnaja4, Bcl2, Agap3, Or5b3, Krtap4-9, Nol9, Wwc2, Gnb5, Scd4, Slc25a31, Or52w1, Zfp423, Or2bd2, Serpinb9c, Coasy, Stmn3, Slc60a2-ps2, She, Npy2r, AI593442,
Fhip1a, Or52ab2, Gcsh, Slc12a9, Ms4a6c, Ftl1, Rhox8, Lonrf2, Prr32, A1bg, Maco1, Or52ab7, Inka1, Rbmxl1, Xpnpep2, Tafa1, Gspt2, 42250, Shq1, Reg3a, Lypd6b, Tnni1, Poglut2, Hagh, Cacnb2,
Ttc21b, Fam241a, Pgk2, Slc37a3, Babam2, Nsun3, Smad1, Pus1, Ca10, Or10g9, Fbxo8, Ifne, Rasl11b, Dlgap4, Gkap1, Pate14, Adcy2, Tac4, Vps26b, Cdr2l, Tm2d1, E2f7, C1galt1c1, Nxpe3, Tmem123,
Azin1, Mpz, Or5as1, H60b, Lrmda, Mrc1, Itm2a, Fam110b, Zfp872, Or6k8, Neb, Rbfox2, Cacng6, Fndc11, Alox12e, Zdhhc20, Trpc1, Pitx2, Rdh11, Or6c217, Mfsd2b, Tslp, Mtrfr, Arhgap11a, Cyth3,
Pabpc5, Or5p60, Fxyd4, Opn1mw, Naxe, Tcap, Gria3, H3c13, Tpo, Baat, Dpy19l2, Rhob, Blzf1, 1700034J05Rik, Tdpoz3, Ppp4c, Uevld, Eef1a1, Patj, Gspt1, Treh, Mef2c, B3glct, Pdxp, Vmn2r94,
Hes2, Prkar2b, Slc25a32, Or4c31, Cp, Or10ag56, Igdcc4, Glb1, Mrpl10, Eif1a, Erp29, Foxr1, Zfp938, Dcakd, Arhgap42, Mast4, Pcdhb14, Or4a76, Or5ak25, Rhox13, Prok2, Agtrap, Hyal2, Tmem45b, Cyp4f13,
Fgr, Fam76b, Klrk1, Or13g1, Emc2, Lrpprc, Uckl1, Usp6nl, Rnf138rt1, Sapcd2, Ndufb4, Ndufb3, Hs1bp3, Sirt5, Zfp879, Nudcd2, Cct4, Or2y3, Adam26a, Lrrtm4, Nap1l3, Or10ak9, Mthfd1l, Or52r1, Dsg2,
Ypel1, Rragb, 1700020A23Rik, Or2g25, Rbp7, Pck1, Eddm3b, Mrps9, Lrit2, Cfap36, Rab9, Thnsl1, Tshz3, Ankrd29, Acot1, Or12k7, Or10a2, Taar5, Csnk1d, Zdhhc5, Zfp74, Sult2a6, Garin1b, Acbd3, Pet100,
Tmem135, Or51ac3, Malsu1, Dock9, Xlr4b, Alg6, Nphs1, Grin2d, Dact3, Crip3, Fbn2, Rps6, Nasp, Psmd8, Ppp1r13b, Mfap5, AU022252, Samm50, Alas2, Fam135a, Agpat5, Lars2, Caln1, Pts, Prkaa1,
Naip2, Hoxd8, Tardbp, Piwil1, Or1p1c, Gabpb2, Myl7, Zfp251, Pcca, 1700009N14Rik, Slu7, Fgf3, Cd3d, Hltf, Slc25a43, Mmp17, Slc35f2, Bicdl1, Or1ab2, Ajuba, Or10al4, Pafah1b2, Htr3b, Chrm2, Tspan33,
Trim41, Flnb, Rwdd3, Cbx6, Lrrc26, Or5b111, Or4c124, Coq7, Adra1a, Stat4, Cavin2, Fam216a, Ubl4b, Zfp110, Mrpl17, Prg4, Ufsp1, Vamp4, Ankzf1, Srsf6, Sirpa, Cyp27a1, Tekt5, Lpar6, Ndufaf3,
Bloc1s3, Rab8b, Vmn1r223, H4c2, Tmco4, Ckap5, Mkrn2, Mkrn3, Fkbp1a, Cep250, Dhx30, Ric1, Tent5a, Svs3b, Map3k11, Lhfpl6, Mks1, Bag3, Prcc, Rsph3b, Pyurf, Ces2h, Syt11, Gopc, Ifit1bl2,
Arel1, Rap2b, Cdk5r1, Ccdc121rt1, Tmem91, Dctn6, Tcf24, Pole3, Or8d2, Cd300c2, Dock2, Gle1, Ube2m, Asmt, Sh3bp1, Krtap17-1, Eef1e1, Casz1, Spint4, Inip, Paqr7, Or6c2, Erlin1, Gsto1, Nox4,
Hgd, Riox2, Klk1b8, Psca, Kplce, Ndufa6, Slc18a1, Krt1, Tmem164, Ahrr, Slc17a1, Primpol, Dhx29, Abhd12, Spink7, Cs, Lfng, Prelp, Myo5b, Leng8, Tvp23a, Tigar, Tmx1, Rnasek, Ddx23,
Cdk7, Tesmin, Mtif2, Krt27, Or5b116, Bicra, Kcnb2, Stip1, Slc25a51, Vmn2r17, Lck, Lst1, H2-M10.5, Cdkl5, Fign, Cplx4, Spn, Eif4ebp2, C2, Cnpy3, Smdt1, Or4k15b, Krt78, Mex3c, Tubb5,
Inhba, Golph3l, Prrg1, Phldb1, Epha7, 4930524B15Rik, Sval2, Tmem132d, Selenom, Prkce, Enpp5, Arhgef10l, Tns1, Mypn, Isca2, Amt, Micu1, Syndig1l, Cdc16, Atxn7l1, Ezh2, Cyrib, Tdp2, Or6b2, Cit,
Chrng, Znhit6, Mmel1, Acat2, Ganab, Dtwd2, Gtsf1l, Aldh1l2, Zfp493, Ofcc1, Slc75a1, Ribc2, Rida, Fam228a, Pcx, Rab22a, Dscaml1, Bsx, Dnase1l1, Cep89, Cdk13, Espnl, Ctnnal1, Adgrv1, Ccny,
Or51b6b, Ano5, Cryl1, Il1r1, Timm8a2, Surf1, 42251, Or4c35, Luc7l3, Siah1a, Fgg, Tbc1d20, Dusp16, Or4f15, Or2r2, 1810010H24Rik, Serpinb12, Gpr176, Sptlc3, Macir, Cfap141, Nek9, Il27ra, 4930432M17Rik, Wdr74,
H1f8, Lingo3, Arhgef33, Fam171b, Dscam, Or52h9, Mical2, Dyrk1b, Vmn1r75, Defa22, Strada, 4930513O06Rik, 6430548M08Rik, Cblc, Ces2g, Syk, Krtap4-2, Rffl, Coq3, Rln1, Fam219a, Ctcf, Ces1c, Or52n2c, Arfgef2,
Ostf1, Or4d10, Pdss1, Pla2g12a, Vmn1r121, Proca1, Golt1b, AU041133, Nrn1l, Defb3, Samt2, Rtl3, Ggt5, Lbhd2, Lmnb1, Idh2, Kdm1b, Acy3, Clpx, Mrpl30, Cerk, Rbl1, Aldh1a3, Chil4, Ropn1l,
Ghrl, Tbc1d2, Plppr3, Akr1b1, Manea, Rad51d, Erap1, Zfp536, Tsc22d2, Ca14, Ep300, Mettl6, Ccl4, Csgalnact1, Pdha1, Nmi, Ct55, Srsf4, Pramel55, Pramel48, Vmn2r24, Plcl2, Zfp661, Shoc2, Nupr1,
Rdh13, Hoxa1, Ccl3, Hspa12a, Dctn4, Ceacam11, Deptor, Ddb2, Wdr72, Rbp2, Cntrob, Acad11, Ntng2, Grpel1, Gse1, Syngr4, Vmn1r184, Hdgfl1, Bcl2a1b, Phldb3, Mrrf, Zfp422, Itk, Zfp354a, Hdac7,
Glb1l, Esrra, Sorcs2, Cep15, Des, Pde7a, Gab1, Grid2, Dhx58, Il1rapl2, Rsl1, Smoc2, Lrrc73, Sumf1, Ms4a13, Myom3, Fanca, Tceanc, Prpsap1, Stam, Acad9, Ino80c, Lrif1, Nlk, Tfec,
Haus4, Gk, Dclre1b, Dmrt3, Gldn, Prss50, Ccdc172, Aplp2, Smtn, Nif3l1, Efr3b, Rhobtb1, Map3k14, Or2ag18, Gnao1, Trim30a, Casc3, Clic6, Smim29, Sdhaf2, Tectb, Nfkb1, Stard3nl, Ccr3, Or6c65,
Fyb2, Kif21a, AY761185, Marf1, Cyb5b, Nup214, Cdhr5, Nat2, Zmym5, Gem, Rbm25, Strn, Prdx6, Rad51ap2, Cox5b, Kbtbd11, Gigyf1, Ebf2, Zswim9, Srgap3, Scg3, Tbata, Nkx3-2, Il13ra1, Tnfaip8l1,
Klrg1, Il12rb2, Mtfmt, Dsel, Slc22a17, Klf12, Cox6a1, Zfp157, Mrps18c, Or52b4, Dmac2, Ube2dnl1, Cyp2j6, Trf, Spryd3, 2900092C05Rik, Or2at4, Napg, Rnase13, Taar8a, Igip, Slc5a8, Cox6c, Slc39a3, Phf19,
Metrn, Strn3, Snai3, Aprt, Trir, Ybey, Pkn3, Mrpl12, Raph1, Il36b, Brwd3, G6pc2, Zbtb12, Mrpl46, Aqp2, Trmu, Ccnl1, Myf5, Or4c117, Fnip1, Zfp704, Slc38a4, Dcun1d5, Foxred1, Stxbp1,
Efhc1, Ddo, Tmem223, Kng2, Rnf111, Met, Slfn1, Pcgf2, Pcsk7, Acox3, Rxrg, Ep400, Bacc1, Mars1, Prss29, Ppfia4, Sfmbt1, Ptpn3, Zbtb3, Rtn1, Usp50, Cd300a, H2-DMb2, Aph1c, Abtb3,
Pmpca, Entpd6, Sco2, Stx11, Fndc9, Calm5, Lcat, Six4, Sult1c1, Klk5, Krt24, Gbp2b, Or2ab1, Gda, Gbx1, Dcaf10, Rbck1, Mme, Uqcrfs1, Sftpb, Nfyb, Zfp654, Gpr84, Ndufa13, Kcna4,
Papolg, Art4, Cluh, Nrgn, Aldh3b3, Cartpt, Or13d1, Egr1, Vmn2r113, Lyar, Ears2, Cibar1, Pdgfrl, Ssh2, Mob2, Eci2, Tns3, H2-Q9, Mtg2, Otub1, Clec4a2, Grm7, Pus10, Hemk2, Apol11b,
Fam199x, Pptc7, Aak1, Mrps31, Gtpbp3, Npr3, Ubxn2a, Abca13, Mepe, Acsl5, Ankrd68, Actrt2, Oas1h, Vmn1r198, Or5an1, Xk, Bambi, Lrrtm2, Sema4f, Hacd4, Bbx, Zmynd8, Cd93, Gjb4, Aph1b,
Tmem128, Ccdc198, Tbrg4, Vmn1r175, Spink6, Aldh3b1, Mrps26, Cst5, Vmn2r26, Elane, Gbx2, Arhgap4, Slc6a1, Rfx1, Or11a4, Gnas, Sbp, Ninj1, Uvssa, Ccn3, Naa50, Or2w2, Gpatch3, Fblim1, Plpp3,
Or4c15b, Apol9a, Hmgcll1, Vmn2r98, P2ry4, Akr1c6, Gng7, Adamdec1, Gpr137b, Ccdc43, Pex26, Lpar2, Agfg2, Myoz1, Trap1, Abcg4, Cpne5, Washc2, Gcnt7, Entpd5, Ocel1, Shox2, Mchr1, Otud6b, Uaca,
Arhgap9, Hsd17b10, Syn2, Plekha4, Pde2a, Slc17a9, Or12d17, Mageb4, Smad7, Lrtm1, Ddx10, Fbp2, Htatip2, Pdx1, Elob, Pbdc1, Mrps30, Tnfrsf23, Hrh1, Dlgap2, Nanos2, Or9s13, 4933436I01Rik, Gin1, Ces5a,
Dennd1a, Thap11, Pde12, Il17rb, Oca2, Txnrd1, Cimip7, Or1o4, Scgb1b19, Mrpl43, Dld, Cd209f, Adra2a, Ptov1, Dlat, Sars2, Vmn2r103, Timm50, Slc60a1, Ten1, Cyp4a14, Tasor2, Serf2, Nr2e3, Eif2s2,
Or6c6c, Casp4, Cd276, Tnfrsf26, Gck, Peli3, Gbp10, Ccnb1, Cnst, Bmp6, Mon1b, Zfp383, Vgll1, Tsnaxip1, Cnksr2, Tmem175, Pnpla3, Clasp1, Mrgprh, Ddah2, H3f3b, Dync1h1, Evc2, Nle1, Rnase11,
Nckap1l, Nedd8, Bicral, Phyhipl, Abcc4, Trappc9, Rab11b, Cox6b1, Ly6g6d, Gpt, Mtrf1l, Clk4, Or4c3, Camk1, Mogat2, Farp2, Or4p21, Exph5, Acot9, Prepl, Or1f19, Dpep2, Prxl2b, Stum, Or52p2,
Atp5pb, Ndufs5, Insr, F11r, Fabp1, Cand1, Edaradd, Fam187b, Stim2, Slc34a3, Iho1, Lig4, Traf6, Irs1, Tmem42, Pate2, Hs6st2, Prkaa2, Ccdc157, Rbm44, Slc7a4, Acan, Brcc3, Snx12, Krtap9-5,
Pip4k2a, 2810408A11Rik, Calm1, Eif4enif1, Or51a8, Obp2a, Foxj2, Cmbl, Dhrs9, Serpinb3d, Myocd, Usp27x, Gpr37l1, 2700049A03Rik, Galnt9, Mast1, Galr2, Serpinc1, 1700029F12Rik, Brd2, Wrap53, Tmub2, Kbtbd4, Hormad2, Or51a25,
Thrb, Inppl1, Dpysl4, Sipa1l1, Ccrl2, Cds2, Aldoa, Ccdc160, Tmc6, Sfpq, Rnf187, Secisbp2l, Camkk2, Slc25a54, Uqcrq, Tgfbrap1, Park7, Mllt10, Or11n2, Serhl, Phox2a, Picalm, Ermard, Lrp8, Pigk,
Or6c212, Mrpl32, Mtnr1b, Hs3st4, Ctse, Maz, Gucy1b2, Hmox1, Zfp108, Tph1, Ddx42, Unc13c, 42067, Yy2, Pde6g, Prss39, Or52b3, Ubc, Necab3, Or5p51, Gatc, Zfp457, Epop, Wrn, Ccnt1,
Tgfbr3, Slc27a3, Dcpp2, Gpr108, Mrpl15, Or7e168, Ubr3, Med1, Foxf1, Zbtb9, Slc29a4, Selenoi, Ube4a, Gls2, Or8j3b, Htr2a, Wdr33, D17H6S53E, Phtf1, Cngb1, Sri, Tfg, AA986860, Adamtsl1, Or5d37,
Crabp1, Abr, Actr5, Pkd2l1, H2-L, Cst9, Vmo1, 42069, Adora1, Or4c122, Zfp429, Atg4a, 9330182O14Rik, Trp53, Arhgap28, Tmem154, Pgap1, Dpysl5, Arhgap12, Rbmx2, Cthrc1, Sv2a, Adpgk, Cd83, Rnft1,
Tcstv4, Ipo11, Stx5a, Mrpl51, Twist1, Pcgf5, Nek7, Mrpl19, Abcb10, Zfp697, Sln, Mta3, Slc5a3, Cbx4, Cib1, Gkn3, Acot7, Pianp, 1810062G17Rik, Aff1, Crygd, Cers5, Prrg3, Nme8, Zfp593,
Cntn5, Zfp119a, Slc25a19, Adar, Samd8, Cgnl1, S100g, Tyk2, Fpr3, Or4b1d, Ralyl, 1700025G04Rik, Rfc5, Glb1l3, Itgbl1, Tmem131, Arid3b, 6820408C15Rik, Rom1, Rangrf, Eea1, Cul3, Fam168a, Usp12, Pacrg,
Vmn1r23, Serpina3n, Tamalin, Pdcl, Atp5me, Defb4, Pxdn, Ces2c, Pcdh18, Sec23b, Spata7, Ret, Pals1, St8sia6, Lyg2, Lmo2, Scn4b, H2-M11, Cmtr2, 1700028K03Rik, Aoah, H2-Q7, Tdpoz1, Pou2f3, Creb3l3,
Mtch2, Lipt1, Or5m9, Acaa2, Dnai1, BC048671, Ap1m2, Taco1, 2410137M14Rik, Mkln1, Hcls1, F8, Eif4e2, Cyc1, Acot3, Or14j3, Nynrin, Ago4, Gigyf2, Amdhd1, Impdh2, Mpzl3, Men1, Slc13a2, Ndufaf8,
Ndufc2, Gml, Glo1, Fkbp2, Qtgal, Ebf3, Hpn, Dbn1, Spef1, Kpna4, Tmem11, Ccp110, Ptcd3, Prx, Tfap2d, Rex2, Frg2f1, Lmo4, Uqcc2, Scara5, Atxn7l3, Psmd11, Ndufb5, Coq8b, Or10g9b,
Or1l4, Tcte2, Zmym3, Atpaf1, Lipt2, Cct7, Ndufa3, Cst3, Vta1, Barhl2, Or5b96, Itgb2, Lias, Samt4, Wfdc6a, Zfp64, Prr29, Trmt11, Galnt1, Rpl31-ps12, Zfp629, Ifitm3, Cfap263, Otoa, Fndc3c1,
Vmn1r88, Lamtor5, AI182371, Zfp866, Tmem278, Dcc, Nsmf, Ing2, Ndufb8, Grb7, Dnajc12, Ndufaf5, Tbc1d19, Nwd1, Krtap19-3, Tmem230, Mmp25, Chrna4, Zkscan6, Spdya, Mtx1, Ncapd3, Ndufb11, Plxna3, Defb39,
Arhgef3, Tbx19, Klra17, Mertk, Fam181b, Gpr52, Parp16, Rspo4, Clpp, Dnajb9, Ppargc1b, Slc37a2, Abi2, Higd2a, Osmr, Cox7b, Irx2, Mtres1, Zfp616, Mto1, Sdhb

Screen: Regulation of mitophagy in C2C12, CCCP 13.0 µM
The authors used  loss of ectopically expressed matrix GFP protein (Cox8-GFP) as a metric for mitophagy
Cells: C2C12 (myoblast cell line)
Setup: Drug Exposure, 10 Days, CCCP 13.0 µM
Phenotype: protein/peptide distribution
